Organism: Homo sapiens
Source: Harmonizome dataset LINCS L1000 CMAP Signatures of Differentially Expressed Genes for Small Molecules
Set type: small molecule perturbation
Association: gene-small molecule associations by differential expression of gene following small molecule perturbation
Measurement: gene expression by L1000 assay

Increased expression (25):
- 1060P11.3
- AFF1 (ALF transcription elongation factor 1)
- CDKN1C (cyclin dependent kinase inhibitor 1C)
- CLPTM1 (CLPTM1 regulator of GABA type A receptor forward trafficking)
- COL4A2 (collagen type IV alpha 2 chain)
- CXCL12 (C-X-C motif chemokine ligand 12)
- DEPP1 (DEPP autophagy regulator 1)
- EGR1 (early growth response 1)
- FZD7 (frizzled class receptor 7)
- GLUL (glutamate-ammonia ligase)
- GPX3 (glutathione peroxidase 3)
- H1-0 (H1.0 linker histone)
- H1-10 (H1.10 linker histone)
- HBP1 (HMG-box transcription factor 1)
- IRS2 (insulin receptor substrate 2)
- LAMP1 (lysosome associated membrane protein 1)
- NEAT1 (nuclear paraspeckle assembly transcript 1)
- NMU (neuromedin U)
- PTGER3 (prostaglandin E receptor 3)
- RNMT (RNA guanine-7 methyltransferase)
- SS18 (SS18 subunit of BAF chromatin remodeling complex)
- TCF7L2 (transcription factor 7 like 2)
- TSPYL5 (TSPY like 5)
- TXNIP (thioredoxin interacting protein)
- VAV3 (vav guanine nucleotide exchange factor 3)

Decreased expression (14):
SFN SPP1 SERPINB5 DCN DKK3 SFTPB CREB1 ALOX5AP SEL1L3 SOBP AMIGO2 SORL1 AUTS2 SPARC

Gene list: BRD-K94012289_OSI-027_BT20_3_h_1.11_um
